Organism: Homo sapiens
Source: LncRNA2Target, expression changes after lncRNA knockdown or overexpression

Genes that go up (337):
AARS1, ABHD1, ACADS, ACBD5, ACLY, ACTA2, ACTB, ACTN1, ADGRD1, ADM, ADM2, AGA, AGPAT5, AK4, ALDH1B1, ALDOC, AMIGO2, ANKRD12, ANKRD13A, ANKRD49, AP3S1, ARF6, ARFGEF3, ARHGEF4, ARSB,
ASS1, ATF4, ATF5, ATG9B, AVEN, AWAT2, B4GALT1, BCL7A, BCOR, BDNF, BEX1, BNIP3, BNIP3L, BOK, C10orf88, C1orf198, C5orf46, C6orf132, CALD1, CALHM4, CAVIN1, CCDC80, CCDC81, CCDC82, CCL11,
CCL20, CCL28, CCN1, CCN2, CCNDBP1, CCNG1, CCNG2, CCPG1, CD2AP, CDKN1B, CEMIP, CFL2, CHAC1, CLIC3, CLTCL1, CNN1, CNN2, CNOT8, COA8, COL11A1, COL15A1, COL4A3, COL4A4, CPXM1, CRIM1,
CSF2RB, CTAGE6, CTDSPL2, CTPS1, CUL4B, CXCL8, DDAH1, DDX50, DENND2D, DIPK1A, DIPK2A, DLC1, DNAJB2, DNAJB4, DNAJB9, DNASE1L2, DOCK7, DOP1B, DSTN, DZIP1L, EDIL3, EDN1, EFHD1, EHD1, EIF3L,
EIF4H, ELN, ENC1, ERMP1, F3, FAM107A, FAM124A, FAM167A, FANK1, FBXO11, FERMT2, FHL1, FILIP1L, FLNA, FNDC1, FNIP2, FST, FSTL1, FSTL3, FUCA1, FUNDC2, GABARAPL1, GALNT10, GBE1, GLIPR1,
GPR176, GPT2, GRAMD2B, GYS1, HAPLN1, HAS3, HAX1, HDAC11, HEG1, HERPUD1, HNRNPLL, HSD17B6, HSPA13, HSPA2, HSPA5, HSPB6, HSPB7, HTR2A, IFT70A, IGFBP3, IL1A, IL6, INHBA, INHBE, INSIG2,
INTS13, INTU, IRAG1, IRS2, ITGAV, ITGB3, ITGB3BP, ITM2A, JDP2, JRKL, KCNK6, KCTD11, KCTD20, KLHDC2, KRT18, KRT7, LBH, LDHA, LGALS8, LIMA1, LINC00968, LINC01018, LINC01109, LINC01527, LINC01681,
LINC02126, LMCD1, LONRF1, LOX, LOXL2, LRRFIP1, MAB21L2, MAP3K8, MBD4, MCTP2, MCU, MFAP5, MGARP, MIR22HG, MNMIP1, MOSPD3, MSRB3, MTHFD1L, MTHFD2, MTND4P30, MUC1, MYH10, MYH14, MYH9, MYL6,
MYL7, MYL9, MYLK, MYO10, MYO1E, NAT2, NEDD9, NEGR1, NEK7, NEXN, NGLY1, NIPA1, NPPB, NRXN3, NUAK1, NUPR1, OGFRL1, P4HA1, PAWR, PCDH10, PCK2, PCMTD1, PCYOX1, PDK1, PDK3,
PDLIM2, PDLIM3, PDLIM5, PET100, PEX11A, PEX13, PGRMC2, PHGDH, PIAS2, PICALM, PLCB4, POSTN, PPP1R3B, PPP1R3C, PRKAA2, PRKAB2, PRKCI, PRRG1, PTER, PTPRZ1, PXDC1, PYGL, RAB8B, RASSF2, RBM3,
RBM7, RCAN1, RFLNB, RHOQ, RHOU, RIOK3, RN7SL718P, RNF41, RNU7-3P, RORA, RP1L1, RPL10, RPSA, RSBN1, RTN3, RYBP, SAMD4A, SAMTOR, SCD, SCG5, SERGEF, SGK1, SGPL1, SH2D4A, SHROOM3,
SIRPA, SLA, SLC16A1, SLC1A5, SLC2A5, SLC35G1, SLC38A1, SLC39A8, SLC4A3, SLC7A5, SMIM13, SMIM8, SNAPC3, SNHG26, SNTA1, SNTB1, SOCS2, SORT1, SPARC, SPECC1, STAM2, STX12, SYNPO2, TAF7, TAGLN,
TCIM, TDG, TENM2, TENT4B, TES, TEX9, TFB1M, TGFBR1, THRSP, TIMP3, TLCD3A, TMEM45A, TMEM47, TNFRSF11B, TP53I11, TPD52, TPM1, TRAF5, TRNAU1AP, TRPA1, TSPAN6, TTC39B, TUFT1, UBE2J1, ULBP1,
VDAC1, VLDLR, VN1R42P, VPS37D, WDR41, WDR45B, WSB1, WWC2, ZBED2, ZNF140, ZNF281, ZNF470

Genes that go down (326):
ABCA9, ABLIM3, ABTB3, ACO1, ADD3, ADGRA3, ADGRL2, ADK, AEBP1, AEN, AKR1C1, ALDH1A3, ANGPTL2, ANKRD29, ANPEP, APLP2, APP, ARAP3, ARGLU1, ARHGAP22, ARHGEF40, ARMCX4, ARRDC4, ATP13A3, ATP1A1,
ATP1B3, B2M, B3GLCT, B4GALT5, BDKRB1, BOD1, BRD8, BTG2, BTN3A1, BTN3A2, C1orf216, C1R, C1S, C2CD2, CAMK2N1, CAPN2, CARD6, CARNMT1-AS1, CBX5, CC2D2A, CCL7, CCN4, CCND1, CCR1, CD276,
CD81, CD82, CDK12, CEP55, CITED1, CKAP4, CLCN3, CLEC16A, CLMP, CMTM3, CNDP2, CNIH3, COL13A1, COL6A1, COLEC12, COLGALT1, CRTAP, CSGALNACT2, CTHRC1, CTSC, CTSL, CTTN, CYB561A3, DCBLD2, DDX11,
DDX23, DDX5, DHX9, DNMBP, DPYD, DRP2, DSEL, DUSP10, DUSP6, DYNC1LI2, DYNLL2, DZIP1, EDEM3, EFNA5, EFR3A, EIF4G1, EMP3, ENG, EPHB2, EPHB4, ERGIC2, ERP29P1, ETV1, EVC, F2R,
F2RL1, FAIM2, FAM111B, FDX2, FGD1, FMNL2, FMNL3, FNDC3A, FOCAD-AS1, FURIN, FUT8, FZD8, G0S2, GCN1, GEM, GJA1, GLG1, GLMP, GPAT4, GPATCH4, GPC5, GPNMB, GPR68, GRN, GTF3C1,
H2AX, HECW2, HEXB, HGS, HIPK2, HK1, HK2, HLA-B, HLA-C, HLA-F, HMGA1, HMGA2, HMGCS1, HNRNPM, HSD11B1, HSP90AB1, HSPH1, HTR7, IFI6, IGF2BP3, IL1R1, INPPL1, IP6K2, ITGA2, JUN,
KBTBD8, KCTD12, KDM5C, KIAA1671, KIF18B, KIF4A, KIF7, KIFC1, KLB, L3MBTL2, LAMA1, LAMA4, LAMB3, LAMC1, LASP1NB, LGALS3BP, LHFPL2, LINC02338, LMNA, LMNB2, LRP8, LRRK1, LSM10, LTBR, MACIR,
MAN1A1, MAN1B1, MAN2A1, MAP1A, MAP4K4, MAPK12, MARVELD1, MCC, MCFD2, MCM4, MDK, MGAT4B, MID1, MMP14, MMP16, MMP2, MPZL1, MSX1, MVP, NCAPD3, NCSTN, NEIL3, NES, NFATC4, NLRP1,
NOL6, NPLOC4, NR2F2, NRP1, NRROS, NT5E, NUDCD3, NUP210L, OAF, OLFML2B, ORMDL1, PAMR1, PAN2, PDCD4-AS1, PDGFRA, PELP1, PFKM, PFN1P4, PHIP, PHLDA1, PI4KA, PKMYT1, PKN1, PLA2G4A, PLAU,
PLEKHA4, PLEKHG4, PLEKHM1, PLPP3, PLXNA1, PLXNB2, PNN, PNP, PNPLA6, POGLUT1, POGLUT3, POLA2, POMT2, POU2F2, PPFIBP1, PPM1G, PRKG2, PRRX1, PSAP, PSMC1, PSMD2, PTCD2, PTPRA, RAB27B, RAB31,
RAC2, RBMX, RFWD3, RGL1, RGS17, RHBDF1, RIPOR3, RNU1-138P, RNU5E-10P, ROBO1, SCAP, SCARA3, SCRIB, SDC1, SEMA3A, SEMA3C, SERINC5, SF3B3, SFPQ, SGIP1, SGSH, SH2B3, SH3D19, SIGLEC15, SLC38A10,
SLC44A1, SLC6A15, SLC6A6, SMG1P5, SMPD1, SNRNP70, SNX29P1, SRPX, STEAP3, STK32B, SUGP2, SUPT6H, TAPBP, TBC1D10B, TGFBR2, THBD, TLE4, TMEM119, TMEM181, TMEM198B, TMIGD3, TMTC1, TMTC4, TNFRSF1B, TP53BP1,
TPX2, TRAFD1, TRIM28, TSNAXIP1, TTYH3, UHRF1, UST, VAT1L, VCP, VWA3A, WASF3, WDR36, WWTR1, YBX3, YWHAB, ZBTB38, ZC3H7B, ZDHHC5, ZEB2, ZGRF1, ZMIZ2, ZMYND8, ZNF714, ZNF80, ZSWIM8,
ZZEF1

Experiment: SENCR experiment 280
